# CPC001 VCAP 6H-calpeptin-10.0

Organism: Homo sapiens
Source: Enrichr library LINCS L1000 Chem Pert
Set type: genes differentially expressed after treatment with a drug or compound
Resource: https://clue.io/

Up-regulated or higher (11):
- PPP2R3C (protein phosphatase 2 regulatory subunit B''gamma)
- EIF4EBP2 (eukaryotic translation initiation factor 4E binding protein 2)
- HNRNPH2 (heterogeneous nuclear ribonucleoprotein H2)
- CASP6 (caspase 6)
- ASB4 (ankyrin repeat and SOCS box containing 4)
- BIN3-IT1 (BIN3 intronic transcript 1)
- GYPA (glycophorin A (MNS blood group))
- NOTCH1 (notch receptor 1)
- RAI14 (retinoic acid induced 14)
- ANK2 (ankyrin 2)
- TRIB3 (tribbles pseudokinase 3)

Down-regulated or lower (11):
BIRC3 LINC01565 ADARB1 NRG1 BEX4 FGA GINS1 HFE AP3D1 B4GALT7 ALX3
